BRD-K48611791
Homo sapiens, Harmonizome dataset LINCS L1000 CMAP Chemical Perturbation Consensus Signatures

Set type: small molecule perturbation
Association: gene-small molecule associations by differential expression of gene following small molecule perturbation
Measurement: gene expression by L1000 assay

Increased expression (212):
TCERG1, KANK2, ANKS1A, TJP1, SCAF8, RAP1A, SMC3, TUT4, EIF3M, MAPK9, SNX1, TCF12, ROCK1, PTPN12, KTN1, SERBP1, USP10, NEMF, SEC14L1, NAA15, BUB1B, HIPK1, SMCHD1, CAPRIN1, MTREX,
SLC25A24, BACE1, DDX46, SREK1, MYC, RAD21, NPEPPS, HNRNPR, KIF5B, FBXL5, HADHB, CBX1, AZF1, ERBIN, WASHC5, PHKB, ASXL2, SDHD, NUP153, MELK, CEP170, IBTK, GTF2A2, BTN2A1, IL21,
ADNP, TRIM44, MATR3, DHX15, YES1, RASA2, SPG11, AP5M1, MBTPS1, CSAD, ADSS2, DYNC1I2, DARS1, RBM26, WIPF1, MCFD2, CDC5L, DNMT1, ELK4, DLG1, SRSF4, SF3B1, IPO7, SPDL1, ASPH,
U2SURP, CDKN1B, ENAH, YWHAQ, ATM, BICD2, SKIC3, GNG12, ATP5PB, DDX19A, PRKAR1A, SUCLA2, KRIT1, MBD4, PPP1CB, DOCK1, UPF3A, EMC2, MCM3, PCMTD2, EIF4H, ATRN, NUP205, WDR82, PTPRC,
CLNS1A, UBXN4, SRRM1, DCTN6, ARHGAP29, ANO1, FTSJ1, AUH, ADAM9, METTL3, MAGEA3, DNAAF2, LONP2, IMMT, ABCA1, DEK, ZZZ3, RAN, CDC50A, PSMD5, LAMC1, DCHS2, FADD, CUL4A, RBM47,
DOCK9, HNRNPK, ARMC1, PHF3, ZNF12, ZNF74, CD46, SRP9, PRDX3, DUSP12, TARS1, SELENOF, ZNF217, NABP1, ABCG1, MAGEF1, MYCBP2, PTPN11, ANKS1B, SLC20A2, RPAP3, CYTIP, ZNF274, GRHL2, SNRPE,
TMEM248, GIMAP6, LRP5L, VPS13C, PNN, RALBP1, NAA40, AMIGO2, NFE2L3, CHD9, RFX7, C11orf58, FZD6, SLC35E2B, GGA3, RASL12, COMMD10, DMXL2, PDHB, P2RY10, ARHGEF6, SRPK1, PCDH17, GBP1, RPL5,
ANKRD17, PURA, MGAT2, METAP2, EIF3J, BICRAL, THAP12, ZNF415, POLR1HASP, MCM2, WDR59, DOCK10, UTP25, ZBED5, ACOT13, ZNF135, ARGLU1, NEK7, BRD7, PHACTR2, EMSY, PNISR, TGOLN2, SKAP1, CLIP1,
POLR2K, SDHB, ABCC10, RCOR1, CCT6A, DPY19L4, LUC7L2, ATP10D, IL27RA, TFDP1, SNX27, ERBB3

Decreased expression (243):
PYCR1, SMPD2, SIL1, GMPPA, CHPF, MAPK3, RHBDD3, TECR, AMH, ARPC4, CENPO, BBLN, MMP17, UROS, BCAP31, TRIM15, FLAD1, NCAPH2, DRG2, MAN1B1, HBQ1, FZR1, MED9, TMED3, GP9,
RABAC1, SGTA, IP6K1, ZMAT5, SLC68A1, FAM53B, ACOT8, DPM2, AURKAIP1, REEP4, BIN3, JTB, NUCB1, PRKCZ, GPX4, MTG1, TMEM115, SYT5, FBRS, ICAM5, BCL7C, RASSF1, NAA10, MAPK8IP2, PLA2G10,
BRSK2, ENDOG, CLTB, ATP2B3, FSD1, NENF, TPD52L2, ERI3, NKX2-8, NOSIP, NAT1, MYBL2, BSG, ABHD8, COPE, IRF7, SSNA1, NOC4L, CIB2, ATP1A3, NSMF, SPAM1, NNAT, RALY, NDUFA9,
ITPKA, ABHD17A, MVK, PCYT2, RGS2, SLC29A3, KLHL25, SDF4, MNMIP1, ZNF771, NANS, CAPN9, HLA-G, WRAP53, TIMP2, TMEM222, WDR25, RUNX1, ABCB8, ATOX1, ATOH1, SNCA, MAZ, GCAT, PALM,
NRBP1, PLD3, AKR7A3, DLX2, PTOV1, PPP2R1A, YJU2, ZNF408, TSSC4, PF4, NRGN, NTN1, E2F1, SEC61A1, SIGLEC5, AKAP8L, LRP3, GPS1, SULT1A1, PTDSS2, CLPTM1, VILL, SLC9A1, COLGALT1, SCNM1,
SF3A2, TIMM44, DGCR5, NKAIN1, AP2S1, IFI35, DGAT1, GLB1, KIF22, TEX264, PRMT7, RAPGEFL1, SLC16A3, HACL2, CTNNBL1, SPSB1, ASPSCR1, PRR5, EMC9, SPRING1, ADAP1, FAM3A, CLN6, ERAL1, NHLH1,
TUBB4B, GPR32, DUSP8, AAR2, LMF2, TMEM160, SLC38A12, HAUS7, DNAJC4, SNX11, ACOT7, BRMS1, ICAM4, DCXR, FUT6, RANGAP1, MYT1L, H1-10, ATP6V0A1, SULT1A2, CCDC9, NUDT18, CHMP1A, TUBB3, SLC2A8,
TXN2, MTMR12, ABCA7, BST2, AGPAT4, TTC38, SIRT7, GLB1L2, DDN, WDR62, ZNF785, PKMYT1, DNAJB2, THAP3, UQCRC1, MAP2K2, PSD, HSPBP1, KCNK12, CCT7, SACK1E, MARCHF2, GSDMD, TOM1, HDHD3,
SNN, XAB2, SURF1, SLC6A8, MRPL28, MBD3, TAFAZZIN, PLVAP, NCLN, NDUFB8, AKR7A2, REX1BD, SGF29, SSR4, BEGAIN, TPSG1, RAC3, PTGDS, RPS9, SRRD, MXD4, DAPK3, GRIN1, HPS1, SYT1,
PARP12, GDPD3, RAB4B, TTC39A, ADGRG3, YIPF2, TAOK2, MAPK4, BMP2, ELP5, CLPB, MATN4, DDX49, DCTN1, SH3BP2, SFXN3, BCL7A, MEF2A
